CRCGN015_HEPG2_48H:L22
Homo sapiens, Harmonizome dataset Carcinogenome Chemical Perturbation Carcinogenicity Signatures

carbon-tetrachloride 98.3 um perturbation at 48 h in HEPG2 (Carcinogenome)

Set type: small molecule perturbation
Association: gene-small molecule perturbation associations by differential expression of gene following small molecule perturbation
Measurement: gene expression by L1000 assay

Increased expression (1):
ADAT1

Decreased expression (5):
- CRK (CRK proto-oncogene, adaptor protein)
- HEBP1 (heme binding protein 1)
- FOXJ3 (forkhead box J3)
- SLC50A1 (solute carrier family 50 member 1)
- DNAJC15 (DnaJ heat shock protein family (Hsp40) member C15)
